Gene list: AF-07-LS35_10uM
Species: Homo sapiens
Database: Harmonizome dataset NIBR DRUG-seq U2OS MoA Box Gene Expression Profiles
Description: Dose=10uM, Somatostatin srif2B (sst4) Agonists (Novartis)
Set type: drug perturbation
Association: gene-drug perturbation associations by differential expression of gene following drug perturbation
Measurement: gene expression by RNA-seq

Increased expression (3):
- GPX4 (glutathione peroxidase 4)
- S100A2 (S100 calcium binding protein A2)
- S100A6 (S100 calcium binding protein A6)
